# Goserelin (acetate)_RKO

Organism: Homo sapiens
Source: Harmonizome dataset Tahoe Therapeutics Tahoe 100M Perturbation Atlas
Set type: drug perturbation
Association: gene-drug perturbation associations by differential expression of gene following drug perturbation
Measurement: gene expression by RNA-seq

Goserelin (acetate) perturbation in RKO cell line (Tahoe Therapeutics)

Increased expression (100):
HNRNPA2B1, EXT1, AKAP12, ARHGAP22, RPS3, ZEB1, RPS12, PPP1R15A, RPS6, PHC2, CAPRIN2, LAMB3, EIF3A, SERPINE1, CORO1C, TFPI, SGMS2, RPL26, GLRX, SET, TMF1, RPS2, SHANK1, GIGYF2, DNAJC5,
HSPA8, BRD4, PTPN1, TIMP1, VPS13B, SON, RPL14, NPM1, RPS21, ASAP1, ITPR2, MCL1, ASAP2, EIF5B, RCOR1, RPS4X, SFTPA2, RPL34, FRMD6, EIF4G2, HADHA, SND1, ETS1, ARHGAP31, GOLGB1,
MYL6, RPL3, PGM3, DCAF13, SEC61A1, RBM12, MYH9, EEA1, RPS17, APLP2, MAP4K4, SAMD4A, NARS1, YBX3, RBFOX2, GOLGA4, GDI2, EIF4G1, NUDC, TMA7, CMIP, AGO2, HSP90AB1, CDC42BPA, CAMTA1,
CUL3, ATF4, MAPK8, DDX5, ZFP36L1, SMC1A, EEF1G, HIVEP2, PTPRG, CTNNA1, TMED9, ADTRP, RPL18, DST, MDM2, ASCC3, SATB2, MTHFD2, RPL12, CHIC2, EIF5AL1, PPP3CA, WNT2B, ANKRD17, PPP1R12A

Decreased expression (100):
PABPC1, DLC1, RBPJ, TTR, HSP90B1, RPLP1, GAPDH, ITGB1, TRIO, EEF2, BNC2, DIAPH3, PDIA3, ZNF438, PTK2, RPL7A, SEMA3A, RPS25, TPM4, ERO1A, ANXA2, ADAMTS6, RAB3IP, ZNF292, VDAC1,
STC1, MTAP, FLNB, USP3, OLA1, RPS20, ELL2, TNFRSF10B, RLF, SBF2, TPT1, TEAD1, RPS24, TPD52, MMAB, ANKIB1, BBX, HSPA5, ANTXR2, SAMD12, HMGA1, RPS16, CACNA2D1, NAMPT, CANX,
RAD21, SMURF2, BRAF, C1orf52, NF1, POLR2A, GNAS, NUP58, KPNB1, PKM, UPP1, WDR45B, MKLN1, ZBTB20, FAF1, NABP1, KDM3A, SLC25A36, FRMD4A, OSBPL8, LRRC8C, ACTG1, TBL1XR1, LPP, P4HA1,
ALCAM, LRBA, MIS18BP1, ARHGEF28, FOXO3, NAV3, UBA6, MAP4K5, RUNX1, RPL27A, USP34, TMEM123, WAC, CSE1L, MAP1LC3B, RPS29, LDHB, MCTP1, ARID2, ACACA, DLG1, SREBF2, RPL8, ARFGEF3, SCMH1
